# Thioguanine-24 mg/kg in Corn Oil-Rat-Liver-1d

Organism: Rattus norvegicus
Source: Enrichr library DrugMatrix
Set type: genes differentially expressed in rat or human cells and tissues after a compound
Resource: https://ntp.niehs.nih.gov/drugmatrix/

Up-regulated or higher (290):
Ndufa3, Gamt, Ca3, Slc2a2, Nme3, Zfx, Bsg, Id3, Ndufa5, Gsta2, Ctsh, Trappc6a, Eif2s2, Cdo1, Lrrc42, Klkb1, Lamtor2, Sap130, Clk4, Pmpca, Adamtsl4, Fcf1, Masp2, Rida, Nob1,
Asgr1, Arl8b, Serpina3c, Retsat, Etfb, Nit2, Slc38a3, Ang, Itih3, Itih4, Fabp7, Egfr, Rpl32, Jagn1, Amfr, Gchfr, Klc4, Gdf15, Stap2, Nudt4, Retreg1, Mdfic, Atp6v0b, Slc22a7, Ndufs2,
Bach1, Slc66a2, Yipf1, Kynu, Hadh, Sc5d, Cxcl1, Nedd4, Wbp1l, Nlrp6, Cyb5a, HSD3B, Id2, Cuta, Rpl23, Tnf, Tmem205, Dnajb9, Mbl1, Rnls, Higd2a, Mcee, Rps3a, Psme1, Apoc1,
Rpl18, Prdx4, Pxmp2, Apoa2, Fmo5, Arg1, Cpt1a, Cycs, Rapgef4, Med25, Ndufs7, Minpp1, Asgr2, Ube2r2, Fbp1, A2m, Rnf128, Atp5f1c, Rnase4, Cdc42, Apoa1, Fcna, Acadm, Jade1, Icam1,
Slco2b1, Tpt1, Slc10a1, Polr2i, Mat1a, Dhrs3, Plbd2, Rbis, Fgb, Pigu, Naxe, Dpp4, Lipc, Cyp3a18, Tgoln2, Abca8a, Ppp4r3a, Cyp3a23-3a1, Fth1, Fbxo9, Prf1, Ptgis, Sorbs2, F10, Tnfrsf1a,
Rps15, Kmt2b, Nrbp2, Apcs, Pc, Rab29, Acsm2, Cyp51, Fcgrt, Il6st, Cyp2a2, Araf, Sparc, Lrpprc, Ppp1ca, Immt, Acsl4, Sar1b, Gss, Sdc2, Zfand6, Anpep, Use1, Plekhb1, Tmem176a,
Rps8, Sult1e1, Tmed10, Rbp1, C9, Kdelr1, Uqcrh, Slc37a4, Rps10, As3mt, Stard10, Plg, Eif4a1, RGD1563521, Gstp1, Ciapin1, Unc5a, Plau, Tmem256, Ddx27, Itpa, Lamp2, Orm1, Hprt1, Zeb1,
Acaa2, Gsr, Serpina10, Xylb, Ivns1abp, Adh1c, Cr1l, LOC679725, Sult2a1, Spp2, Glyatl2, Arf4, Baat, Ltap1, Mtss1, Kansl2, Ndufb7, Plpp3, Manbal, Igfbp2, Serpind1, Rpl6, Clpx, S100b, Dpys,
Stat3, Rab11a, Hdip1, Prkd3, Serping1, Pkp2, Fkbp1a, Tpsb2, Gspt1, Marchf6, Proc, Pfkfb1, Enpp2, Eef2, Uox, Polg2, Os9, Pnpla2, Serpina3n, Pccb, Il6r, Abcb11, Ndufb8, Osbpl9, Cyp17a1,
Lamtor1, Pemt, Prelid1, C2, Churc1, Csde1, Hacl1, Ndufb11, Cyp2c6, Klf9, Ugdh, SULT1C1, Cp, Emc3, Sod1, Cdh1, Cul3, RGD1564906, Serpina3m, Rarres2, Psmb7, Psmd11, Cyp1a2, Pxmp4, Gk,
Farsb, CES5, Abhd14b, Acox2, Cth, Cstb, Upb1, Alb, Cib2, Avpr1a, Timm10, Fetub, Cisd1, Eif4ebp1, Ftcd, G0s2, Ctsl, Rcl1, Sorbs1, Rpl39, Lypla2, Tmt1a, Adh4, Ywhag, Decr1,
Sult1a1, Psmc2, Mif, Pum3, Cdk9, Nipsnap1, Haao, Glul, Gnmt, Acox1, Cox19, Fmo1, Tns1, Alad, Cars1

Down-regulated or lower (310):
Cacybp, Mrps5, Cd63, Hmgn1, Plaat3, Hikeshi, Hspb3, Pop5, Sec11c, RGD1565157, Pklr, Slc39a8, Psmd4, Rps6, Lrp6, Pdia3, Slc25a3, Erp29, Parp16, Cebpa, Tsc22d1, Ebp, Csrp1, Abi1, Apoa5,
Tcp1, Sec22b, Pck1, Katnbl1, Selenop, Acta2, Lyz2, Ubqln1, Nme2, Psma1, Taldo1, Copg1, C4bpa, Selenof, LOC120101643, Fbxw5, Cox5a, Nrep, Atp5mc3, Nit1, Sypl1, Hnrnpk, Furin, Ppp1r3c, Mrps35,
Kmo, Sumo3, Gclm, Me1, Hsd17b2, Dstn, Cpb2, Rps11, Galnt11, Ghdc, Psmd5, Insig2, Scn4a, Napa, Psma6, Tyrobp, LOC302085, Rab5if, Dgat2, Asic3, Terf2ip, Nlgn2, Tent2, Cyp7a1, Gbe1,
Ibsp, Ldhal1, Eif5, Osgin1, Plac8, Npc2, Hhex, Gstt3, Tat, Enpp3, Dlat, Rpl29, Oaf, Sephs2, Cmpk1, Tsku, Dusp3, Rb1, Tacr1, Pdia4, Tollip, Slc38a2, Pabir1, Slc25a10, Hspe1,
Fgfr2, Hmgcr, Hp, P4hb, Ndufaf8, Pecr, Clec4f, Bckdhb, Tmbim6, Tbce, Map2k5, Banf1, Grhpr, Srd5a1, Zfp36l1, Secisbp2l, Rrp7a, Swi5, Abat, Copa, Nnt, Perp, Cxcl9, Ldha, Zfp260,
Gucy1b2, Echs1, Cd74, LOC100910973, Sdf2l1, Lage3, Trir, Acy1, Atp5pb, Ube2l6, Adra1b, Pfdn5, Pah, Nr1h3, Vps51, Dynlt3, Arap1, Rpsa, Slc25a30, Urah, Canx, Uso1, Cmbl, C4bpb, Npm1,
Gc, Fads1, Pon1, Msmo1, Rpl10, Ip6k1, Nubp1, Dcxr, Actl6a, Pnp, Dusp2, Alcam, Lman1, Psma4, Akr7a3, Irf2bpl, Serpini2, Txn1, Sigmar1, Isca2, Mrpl14, Ltbp4, Cd1d1, Nsdhl, Rps20,
Tmem97, Atp5mc2, Mrps33, Hrg, Kcna2, Acss2, Lrp1, Exosc7, Cxcl12, Mrps7, Aldh3a2, Ttn, Mvd, Vtn, Cbs, Tm4sf4, Aif1, Psme2, Mrpl15, Alas2, Hao2, Arhgef19, Creld2, Tfrc, Ola1,
Nfe2l2, G6pc1, Crem, Scarb1, Comt, Rbm8a, Phlda3, Fahd2a, Uqcrc2, Apoe, Fkbp11, Tbca, Stac3, Psmd2, Slc25a25, Acsl3, Tln2, S100a16, Cdc50a, Mbd3, Hmgcs1, Mdh2, Cela1, Cyp2e1, Ndufb5,
Fdft1, Faap24, Hspb8, Spcs3, Fgf9, Calm2, C1qc, Cox18, Tprg1l, Adipor2, Pgrmc1, Glod5, Atp5mc1, Cyp2c11, Gstm1, Gsta3, Acadl, Cyp2c22, Bkgd, Mal2, Dnpep, Pet100, Sds, Amacr, Rpl12, Fasn,
Srsf5, Dync1li2, Mgat4b, Phb2, Csad, Hnrnpm, Atp5f1a, Gck, Abcc2, Pgap6, Hmga2, Aadac, Dapk1, Nedd8, Ttc13, Eef1b2, Mgst1, Rpl10a, Pgrmc2, Akr1a1, RT1-Da, C3, Tubb4b, Idi1, Serf2,
Gclc, Cope, Ssr2, C18h18orf32, Cox7b, Inhbe, Abcc6, Acsl1, Tmed2, Stmn1, Ephx1, Acly, Akr1c14, Hal, Nipsnap3a, Ccl6, Hsd3b7, Capn15, Mrfap1, Znrf1, Ddc, Ppa1, Pnrc1, Pgk1, Rack1,
Tram1, Mrps23, Kgd4, Tmed9, Pmvk, Prph, Hspa5, Bola3, Adora3
